Gene set: CRCGN012_HEPG2_24H:G02
Species: Homo sapiens
Database: Harmonizome dataset Carcinogenome Chemical Perturbation Carcinogenicity Signatures
Description: rotenone 20.2 um perturbation at 24 h in HEPG2 (Carcinogenome)
Set type: small molecule perturbation
Association: gene-small molecule perturbation associations by differential expression of gene following small molecule perturbation
Measurement: gene expression by L1000 assay

Increased expression (918):
SQOR, FOSL1, TIMP2, KIFBP, TXNRD1, TESK1, ANO1, LCN2, STX1A, MVP, EGR1, CDPF1, SHB, ETS1, PMAIP1, GFOD1, BZW2, TIPARP, ARHGEF2, MICALL1, GRB10, TENT4A, NPC1, ALAS1, CSK,
CYCS, SOX2, SQSTM1, LRP10, DNMT3A, RALB, IL4R, PNKP, DNAJB2, ISOC1, GFPT1, NFIL3, ABHD4, GPC1, SMIM40, POLD4, NR1H2, TOMM34, MYC, IER3, PPP1R13B, DRAP1, DDIT4, SLC35F2, HTRA1,
INPP1, WDR7, SOCS2, KLHL21, CCL2, ST18, MTHFD2, PLA2G4A, NPDC1, PSMD2, P4HTM, SOX4, PRKCQ, ZFP36, PIK3CA, RFNG, H2BC21, CDC42EP1, JUN, PTK2, EIF4EBP1, IPO13, FHL2, LARP6, VAT1,
PRKCD, TP53BP2, SPSB1, FUT1, CSNK1E, UBQLN2, SARS1, INPP4B, IGFBP3, TRIM13, TNIP1, MAFF, TICAM1, CLPX, GNAI1, CSGALNACT2, GADD45A, KIAA0408, RASAL2, MICAL1, ATP6V1E1, HSPA1A, MYH9, PLA2G2F, PLCL1,
RUSC2, SLC27A3, BIRC2, TERF2IP, PTPN14, MYO5A, IGF2BP2, KLHL4, SNX7, FGF5, ZNF141, SH2B3, PPARD, SH3GLB1, TBPL1, CLTB, MBTD1, CYTH2, IFRD1, CTSD, LZTS3, IL2, CDK7, EPN2, CNPY3,
CLK3, TAF13, BACE1, PPRC1, JOSD1, CHRNB4, SLC30A4, FEZF2, PTPN12, ARHGAP22, TAS2R9, ZNF362, MEST, DGKB, SERPINE1, CAMTA2, DFFA, CASC3, KDM5A, SHROOM2, MAG, IMPG2, ZNF155, SLC25A16, TES,
LOC128125814, MAP1S, DMTF1, BTC, OSGIN2, AARS1, FCHO1, KDM6B, NMU, UBE2L6, GDI1, FABP2, TRIB1, ROBO3, PPP1R15A, RAD21L1, IMPG1, RAB11FIP2, IL11, PCDHB11, CYSLTR1, ANKRD11, SPRYD7, ZNF549, VGLL4,
IFNAR1, GTF2E2, TIGD6, ELF4, ZNF804A, ZNF234, RGCC, SPINT1, ACOT9, UNC13A, NVL, TERT, HPSE, PTPRF, DDX10, CLIP4, CHAC1, PDE6H, EPN3, TEP1, ARL4C, UPP1, DGKE, USH2A, PPFIA2,
PLP2, CSRNP2, ITGA2, SLC5A12, ZBTB10, RAB3B, ZNF749, KRTAP9-9, AGPAT4, FAIM, EHF, ATP1B4, AP4E1, LCOR, PURG, POU1F1, NACAD, BCAR3, SH3BP5, IL1B, NACA2, CCDC144A, PLA2R1, PDE6C, PI4KA,
TFAP2A, NPY2R, EDN1, NDEL1, NCS1, ELMO3, CACNB3, RGS2, RRP12, CTNND1, RFPL1, ARNT2, GABRA5, CDC42BPB, MROH9, NOL3, LAMB4, PLEKHA1, CDH9, NUP58, MTFR1, FKRP, PLK3, ZYX, IFNA2,
TGFB1I1, CNKSR2, SNX16, AMOTL2, AGBL3, CIAO3, ITGA5, SMAD3, ZNF74, HGS, ANP32D, ANXA11, YARS1, CNTNAP3B, HMGA1, MAPK12, RNF44, FRMD4B, SLC25A30, RIPK2, ATF3, VPS37B, ZFP69B, DNM1L, RIPK4,
GLRA3, CAMSAP2, RFX3, ZNF585B, POU2F3, NOTCH1, NCK2, ZNF674, KITLG, TMEM184B, MBNL1, PPP4R4, HCRTR1, CAVIN1, ADGRG1, RGS20, GCM2, ZNF442, GIPC1, ACTN4, NHLH2, TRIM49B, H2BC17, RHBDF1, ZNF682,
CCNA1, PTPRK, CERS6, CFAP68, HSD3B2, STX4, ZFAND5, OSBPL3, VCL, ST6GALNAC5, ZNF471, SLCO3A1, HMOX1, IFNA5, CCNH, MAP7D1, CLEC5A, MAGEB3, EXOC6B, BTG3, PRDM9, MMP24OS, ZXDB, ZNF80, DIPK1A,
PHKA1, KALRN, GOLT1B, ATOSB, CNTN5, MORC1, CASS4, PDE5A, ZNF286A, KCNH6, FPGT-TNNI3K, TCIRG1, ZNF780B, MYEF2, BTBD7, AFF4, PTTG2, IFNA8, VN1R1, PRR15L, DRD3, MAPK13, TNFRSF11A, UBAP2, PRKN,
TMEM156, B3GNT3, SMAGP, ATP11B, FJX1, GPR85, MEAK7, LRIT1, MCOLN3, SYNPO, ACOXL, SOX14, LRRC8B, TEX12, MCF2L2, NOL6, ELOVL4, TMEM144, MCC, NRP2, EN1, DNAJC28, TSPAN2, PPP2R5E, ERC2,
KLF6, PYGB, JAG1, BCO1, EXT1, TMC7, YEATS2, NR4A3, MYH15, MLNR, SLC4A7, MMP8, AVEN, MAP3K11, TEX13A, HTR2A, AKAP5, ZNF225, RAB8B, TRIM36, DRD1, NEUROG2, DBF4B, PDGFA, MUC1,
NME8, DOCK4, SLC13A1, RELB, ZNF257, SPOCK3, INHBA, OR3A2, PARP6, PRKCI, EIF3D, DUSP8, PPP1R13L, PLAUR, IARS1, TNFSF15, RAB21, SUN2, TRIM49D2, KRT86, DLGAP4, CXCR4, ZNF157, KL, ZNF254,
RAD51B, TBX1, ADGB, PDE8A, ZFAND1, PPARGC1B, SCN3B, CCDC68, IL37, SEMA3D, HSPA1B, MAGIX, ADAMTS20, PAPOLB, NABP1, OR2B6, ABCC5, NPHP1, GABRP, OR2B2, CRYBA1, PACSIN3, GPR37, NRP1, ZNF391,
HSPB6, KCNV1, LIN37, IL12B, GARS1, SCIN, HTR2C, RIMBP2, KIAA1549L, NPVF, UBA1, POU4F3, RPS6KA2, MMP25, IL36R, ETV3, CYP17A1, IL1RAPL1, GABRG3, KRT81, ITGB1, SCRN3, SEMG2, TRPC5, MTRF1L,
FAM13C, CTNNAL1, DOC2A, ADRA1B, LOC127933115, SHC1, ZNF613, TAS2R8, F2RL1, ZNF195, TP53AIP1, GTPBP10, GRB7, CORO2B, MAPRE2, PRKG2, GTPBP2, ZNF132, INSM1, STYK1, PELP1, MMP1, ZFP2, HUNK, ZNF81,
ASMT, EIF5A2, DNAJC6, KNL1, CACNA1C, ATF4, ZNF586, ELOA2, FRMPD4, MCCC1, ADAM18, PPM1E, BID, EPHA3, CCDC121, MTMR7, ACP3, CKMT1A, RIPPLY2-CYB5R4, MTCH1, AK5, MOSPD1, PCSK2, CTTN, ZMYM5,
CLDN14, TACR3, MSRA, ZNF460, ST8SIA3, TACSTD2, CDHR1, HECTD3, SLC38A2, COLEC10, MAGEC3, NUAK2, BNC1, CCDC85B, HPCAL1, TRPC6, GABRG2, WDR47, SPACA1, IL17F, LOC100996750, PLAU, CRISP2, CFAP43, BRSK2,
GOLT1A, GCNT4, FZD1, TRPM1, GNAO1, BPY2B, GPR63, CYP11B1, ZNF440, PCDHGA11, MMRN2, PPARG, MYOF, SPO11, CMKLR2, TBC1D15, NDUFAF5, HS3ST2, RAI14, BFSP1, TMEM140, MAP1B, DSG2, DOCK3, BAG6,
PKD2L2, SMURF1, PCDH11X, FAM135A, INVS, SMNDC1, MARK4, C5AR2, DCSTAMP, CEBPG, LSR, EXO5, PHAF1, CD44, ART4, ZNG1A, PLEKHO1, DNAJB12, FPR3, LGALS12, SERPINB8, PF4V1, SERPINB2, ATXN3L, CEBPD,
TRHDE, TBX5, PSORS1C1, ZNF675, SLC27A6, EGFR, LYN, PCDHGA5, UCP1, POU6F2, CLCA4, AMPD2, SLC26A4, NHERF2, CLCN4, GJD3, PHLDA2, DKK3, MSR1, GABRB3, KLHL24, IL4, H2BC6, GBX2, RAB38,
SEC14L5, ITFG1, CRX, PHYHIP, PDE12, GSC2, ZBTB3, HTR3B, CCL27, TREM2, PPFIBP1, CACNA2D1, VPS16, CTC1, RFTN1, MAMLD1, MYLK, PHF14, FOXG1, PEDS1, MNT, ZNF331, THSD4, PTGFR, USP53,
EHD4, ZNF223, ARMCX4, ANKS1B, DLGAP1, ZNF407, ETHE1, ZNF343, CD9, POU6F1, CHST7, OR2W1, VPS51, TAS2R10, H2BC14, FAM131B, DENND1A, GREM1, DOK5, HS3ST3B1, TLN1, ARID5B, VPS37C, ASAP2, TIAM1,
EPHA5, B3GALT5, SPATA1, EVI2A, JUP, ZNF350, RGS10, CACNG3, ATP6V1H, PRTN3, PDCD1LG2, ARHGAP28, KLK6, GPR25, KCNV2, B3GALT4, ACTL6B, SPATA7, MMP13, GRM3, F2RL2, KLF7, ARSJ, MAGEA8, RAVER2,
TRIB3, TH, MAP3K13, CRYGA, CSDC2, PSMD9, R3HCC1L, POLH, MYCT1, PRKG1, TLL1, UBE2H, CRABP2, GLRA1, CREB3L4, DNAJB5, ALOXE3, RASGRP3, UBR4, IL26, CEACAM8, SLC8A2, ARAP3, NCF2, GATA6,
KCNH1, CAB39, ST8SIA2, MACF1, STEAP1B, ZC3H12A, ISYNA1, ICAM5, VGLL1, HRH4, CNIH3, SPICE1, TLR3, ADAM2, MYNN, GHRH, ADRA1A, C5AR1, RAB33A, RAB9A, FGFR2, WDR13, AHNAK2, SNCAIP, NARS1,
SBSPON, GHITM, TAC4, MYO1D, FABP3, SNX13, BCL2L13, GK2, ITGB3, MOG, ZBTB7C, PBOV1, H2BC3, NOX4, CREB5, RNF24, RAB27B, TRIM8, AKT3, PPP1R9A, PALM2AKAP2, FAABTP, RTCA, KIF24, CCDC102B,
FOXC2, COL4A6, PDZK1IP1, RAG2, ELL2, STRN4, ANXA1, GABRA3, TAS2R7, LHCGR, PPP2R3A, SPTBN2, LAMP3, RGS4, KHDRBS2, KLF8, SLC25A31, CDY1, PREX2, INAVA, MED15, BAIAP2, SPTLC3, GPR176, RPS6KA6,
HOMER3, RAPGEF5, ACVR1, GABARAPL1, GRIN2A, NMBR, P2RX2, SPATA31C1, PRDM16, TBL1Y, LRAT, ELAVL4, RIOK3, MTNR1A, ZNF492, B3GALT1, FAM131A, CCSER2, RASSF8, NECAP1, APBB1, LPAR3, BBOX1, SH3TC2, CDH6,
ARL14, ADORA2B, HSD17B1, EREG, EPB41L4A, PPM1A, H1-5, SPATA2L, ZNF395, CTAGE1, ABHD6, THBS1, COL8A1, RBPMS, PDE2A, NOX3, NANOS3, PPP1R3A, OMD, PTGER2, OTUD7B, MOCS1, RPE65, EXD3, SLC6A9,
GALR1, BCL2L11, TRAPPC14, AKAP6, MT1G, SSX1, FOXL1, UVRAG, CCDC198, VHL, CYP2A13, STAM2, ERCC1, ZFY, PHOX2B, CHIC2, GHR, EIF2B2, PCDHB8, CYLC1, FGF12, CYB5R3, FOSL2, JHY, EPS15L1,
PTPRS, TFPI2, ZNF208, FBXO7, PLXNA2, SH3BGRL3, CAMSAP1, OR1A2, STXBP5L, FMNL3, MSH4, KLHL36, NT5E, ST3GAL5, OR2H2, FXYD5, TAPT1, CDKL1, USP3, TMEM158, PPP1R11, QTMAN, PPP2CB, WNT1, CREM,
PDCD10, ULBP1, HBEGF, SEPTIN4, SCARF1, ZNF214, MYCN, VPS4A, KLF3, P2RX3, FGF8, ANKRD12, SLC20A2, CHMP5, ZNF365, CHST4, KRT37, ITCH

Decreased expression (504):
B4GAT1 TCTN1 LSM6 BLCAP POLE2 UBE3C CEBPA LBR UGDH CCNA2 SUV39H1 STMN1 YTHDF1 PCCB ALDOC MELK THAP11 PSRC1 PLEKHJ1 SLC2A6 TRAPPC3 HEATR1 ANKRD10 INTS3 PGM1
TOP2A USP6NL ICAM3 HMGCS1 TATDN2 CDK1 HAT1 PROS1 GTF2A2 CD320 POLR1A SOAT2 HSD17B11 BIRC5 SACM1L MYBL2 NT5DC2 GLOD4 RFC2 TXLNA FDFT1 PARP1 CCNB1 AKR7A2 DHX29
UBE2C PGAM4 SLC5A6 HMGCR CDC20 PIK3R4 G3BP1 NUP85 ITGAE EED NLRP2B PLK1 C2CD5 DERA CETN3 TBC1D10C ERBB2 SLC37A4 PSMG1 ABCB6 ETFB ASF1B CHEK2 RUVBL1 HACD3
EPB41L2 MLEC NISCH PXMP2 PIP4K2B DAG1 DYNLT3 TMEM109 CRYZ MYCBP TEDC2 DECR1 ZDHHC6 TMEM97 TM9SF3 LDHD ST6GALNAC2 GALK1 KDELR2 STAT1 KHDC4 RNASE7 PRUNE1 EAPP PDIA5
RPIA MRPL11 IDI1 LSM5 DLGAP5 GPC3 MSMO1 NR2F6 ALG6 MRFAP1L1 HMGA2 NNT SPDEF ARFIP2 CDK6 PSME2 LOC124907782 SNRPF SUZ12 AURKA CASP7 FOXO4 SNRNP25 ID2 SS18L2
GET1 TEFM RPA3 TM9SF2 NPC2 SRRD TLCD3A CDC6 AGL GID8 CENPA SLC25A4 HSD17B10 SLC35A1 C1S TARDBP MAD2L1 SNRNP40 BOLA1 KLHDC2 HMG20A PAGR1 CHMP6 DNAAF2 IGFLR1
PAXIP1 GEMIN6 NUP42 BLMH HSD17B7 LMNB1 NFKBIA CRTAP TMEM106C WDR43 TFDP1 APOC3 RBM14-RBM4 FKBP3 TOMM70 NENF EXOSC9 ASCC3 ATP5IF1 CHAF1B MSH2 TFAM DPM1 UNC119B GINS2
TRAPPC4 MCM10 TTC38 CCNB2 TASOR POLA1 TK1 FBXO31 NUP107 MRPL46 POP5 DEXI C5 LAGE3 HSPA14 ZNF83 MGST2 MVD PSMD10 NIPSNAP1 PTP4A2 MIS18A KIF15 LRIG1 HNRNPM
CDK4 AKAP7 CBR1 HNRNPA2B1 SRSF9 FANCI SLC25A20 TARBP1 POLR2L SERPINC1 ARHGAP19 DCPH1 SHQ1 SCD COQ3 ANKRD17 SRSF3 LZTFL1 DDB2 MAT2A BST2 CCNF BMP4 ARF5 QPRT
PPIH SERPINF1 SLC27A5 GTF2H5 SLC25A10 DHFR ATP7B CEP43 PSME1 STUB1 BNIP3 FBXL12 RBM38 EDC4 SEPHS1 UBE2G2 BCL7C ADI1 RBBP4 MRPS30 C1RL KIF18B VPS45 NUDT1 DPH2
PKIG PTGES3 UNC50 ERBB3 PRR7 UGT2B28 PIGF ECH1 LRRC61 YKT6 RHBG CHRNB2 GOLPH3L FGFR4 SCML2 NUP210 LSM7 CSTF3 STXBP2 TTR GLB1 MSH6 LSM3 SRSF1 TSEN2
LIME1 TMEM186 LOC128031832 U2SURP TMEM33 TP53RK ZNF428 CAAP1 PPP4C DNAJC24 TMEM14A MAGED1 COG4 KIF14 RIOX1 MTTP ANXA7 HMMR NDUFB3 PAAF1 TACC3 EIF4EBP2 DTYMK SEC61A1 DBF4
SNF8 PDIA4 SPC25 FAM111A ZNF274 NDUFC1 TMED10 KIF4A MFF PARN PGRMC1 PEBP1 APOM RGN CDC25A KIFC1 BLM MED28 CDKN3 HNRNPH2 SIRT3 KDM1A CNNM3 CENPX TMEM41B
IDH1 TIMM10B SDF2L1 KANSL1 AURKB UXT TCTN3 NIF3L1 SHMT1 IFT81 BTN3A2 SAMM50 PAFAH1B3 C4BPB UBE2A TMPO THADA ZNF318 NUP37 ARID3A OSBPL11 PRCP CDC25B SFXN1 HSPE1
ANP32A PMPCA FUCA1 ERH HMG20B HMGN3 PCYT2 SLC22A5 REV3L CCDC86 DCP2 SULT2A1 NME4 HMGB2 CETN2 UBE3B SNX17 MRNIP COPZ1 NUP43 CFHR2 NUP62 MRPS7 TMPRSS6 UQCR10
C1R RMI1 FCGRT SERPINA1 DHRS2 DFFB BAHCC1 TTC31 CHPT1 FEN1 HAAO PCF11 COG7 PDIA6 POLR1G UBE4B PRPSAP1 CDCA3 THOP1 UBP1 ATF7IP2 DHCR24 COL3A1 GAMT ATP5ME
CCS NDUFS3 SLC1A4 TAF15 CPVL CCNE1 RYK ATAD5 GTF2H4 SSBP1 LYZ TMEM176A MVK RETREG3 PRKCB FASTKD3 OIP5 ALG8 SPAG5 PYGL TESC PIGG SPAG16 BUD23 LMAN2L
DHRS4 RXYLT1 CNDP2 NR1H3 RFC5 PSMB4 TOR1AIP2 CASP8 MAP4K4 PCBD1 GSTM2 NDUFS7 CLCN2 RPL36AL MRPL12 CHCHD7 TRIP13 SLC35H1 NAGPA MRGBP ZNHIT3 SMCO4 PREB KIF11 ZW10
CNOT9 MAP4K1 NDUFA1 HDAC1 CBR4 PPP1CC XPO1 LYRM1 FAM174B SKIC8 SLC27A2 SLC30A9 AAAS SLC66A3 GNA11 SEC61A2 MBIP SETDB1 KBTBD4 A1CF TOR3A SIVA1 ZMPSTE24 SORD SLF2
SLC61A1 SIRT6 CNPY2 VKORC1 AAR2 WDCP VRK1 TSEN34 KHK PGAP2 FIRRM DBI TRIAP1 ACBD4 TGFB3 AKAP8 TMCO1 AGMAT SPDL1 TRMT5 XYLT2 GGNBP2 GALE YTHDF2 ATRAID
MRPL16 C1QTNF3 TM2D3 SLIRP
